Organism: Homo sapiens
Source: Harmonizome dataset CMAP Signatures of Differentially Expressed Genes for Small Molecules
Set type: small molecule perturbation
Association: gene-small molecule associations by differential expression of gene following small molecule perturbation
Measurement: gene expression by microarray

Increased expression (100):
ALG12, APP, ARHGEF4, ARNT2, ARTN, AURKC, BAZ1B, CALML3, CCL20, CCNA1, CDKN1C, CHRNA4, CISH, CLN6, COL3A1, CPZ, CSHL1, CYTH1, DHRS9, DLL3, ECE1, EN2, FAM86C1P, FBXW10B, GBP2,
GOLGA2, GTPBP1, HAPLN1, HOOK1, HSPA6, INO80B, INPP4A, JPT2, KCNJ4, KIAA0319L, KIF1A, KLK10, L3MBTL1, LAIR1, LAMA4, LINC00260, LOC729164, LRRK1, LYPD3, MAP3K20, MBD3, METTL5, MFGE8, MIIP, MLYCD,
MMP10, MPZ, MRPS12, MTCL2, NOL12, NPPA, NRTN, OR1G1, OR7E47P, PAFAH2, PCSK7, PHF20, PIGC, PLK3, PLXNB1, PPP1R2C, PRAMEF11, PSD3, PTPN21, RBL2, RBM4, REST, ROR1, RUNX1, S100G,
SEMA3B, SLC23A2, SMAD3, SPRY1, SSX3, SULT1A2, SULT1B1, SYCP2, SYNE1, TAOK1, TCF7L2, TMOD1, TPM1, TRAIP, TUT1, USP27X, USP34, WNK1, ZC3H7B, ZMIZ2, ZNF10, ZNF3, ZNF37BP, ZNF385D, ZNF467

Decreased expression (95):
ACADSB, ADPRM, AHCTF1, ALDH2, ALDH3A1, ANKRD11, ANKRD40, ATAD2B, BRIP1, BTBD8, C1orf105, C1orf56, CARD8, CCN3, CDK3, CDK5RAP2, CEBPG, CEP83, CFAP44, CGREF1, CHCHD7, CHEK2, CILK1, CLEC2B, CNNM1,
COBL, DCLRE1A, DCLRE1B, DMTF1, DTWD1, FBXL7, FIRRM, FKBP10, GLCE, GNG11, GPATCH3, H2BC10, HDHD3, HLA-J, HOXB9, HOXC5, IL17RA, IRAK4, ISL1, KBTBD4, KIFC1, KLHL12, LINS1, LMCD1, LRRC8E,
MAGEA3, MAGEF1, MAGEH1, MAP9, MBTPS2, MOB3B, MPI, MYL12A, NPM3, NT5C, NUDT11, OCLN, PARP16, PC, PLEKHF1, POLR1F, POLR1HASP, PRAME, PRKAA2, PRMT7, PTGES2, PTPN13, RCAN3, RPP25, RPS17P5,
SAMD9, SCAMP5, SCYL2, SIRT2, SLC25A40, SLC39A1, STAG3, TBC1D19, TMEM62, TRMU, TSKU, UBTD1, ULBP2, USP18, YOD1, ZNF250, ZNF426, ZNF574, ZNF8, ZNF84

Gene list: gemfibrozil-2113
